Organism: Homo sapiens
Source: Harmonizome dataset Carcinogenome Chemical Perturbation Carcinogenicity Signatures
Set type: small molecule perturbation
Association: gene-small molecule perturbation associations by differential expression of gene following small molecule perturbation
Measurement: gene expression by L1000 assay

Increased expression (229):
UBE2L6, FOXO4, ALDOC, CBR1, DNM1, CDPF1, ST3GAL5, HMG20B, GNAI2, POLD4, NPDC1, MYC, DYRK3, MLLT11, STX1A, VPS28, H2BC12, TCEA2, STXBP1, SKIC2, XPNPEP1, ABHD6, ANO10, MVP, DUSP6,
PLA2G15, PRKCD, TAC4, ARFIP2, TMEM50A, AMDHD2, TIMP2, LGMN, CEBPZ, RFNG, DFFA, BNIP3L, LRP10, CARMIL1, NUDT9, TXNL4B, DRAP1, NFIL3, PTPN12, VAT1, CNPY4, ZDHHC6, SCYL3, BACE2, DDX10,
DOK4, IER3, USP6NL, ZBTB22, TRAPPC6A, GPR162, CCND3, SMAD3, KIF5C, GOLGB1, APBB1, IGF1R, CGRRF1, COG7, MXI1, PECR, UBQLN2, MAST2, RUSC2, NFKBIL1, RTN2, SDK2, GFOD1, LSR, MAPK3,
ZMIZ1, BMP4, CALM3, ELAVL3, UNC93B1, TXNRD1, SFXN3, HMOX1, NR1H2, SNAPC2, INTS3, ABHD4, TNFSF12, PTMS, PRCP, UGDH, FABP2, LOC127933115, ITGA5, MEGF8, DENND2D, TWF2, FAT1, STUB1, TLE6,
KDM5A, ARHGEF17, RBKS, TBC1D10C, CEMIP2, CELF3, DNAJC15, RPS6KA1, PDLIM1, CHRFAM7A, DPF1, ID2, GRN, CTSB, INPP1, ADAP1, CTSC, ERCC1, NCOA3, SLC67A1, ZNF646, SCGB1D1, ANKS1A, RAB4A, FRMD4B,
TIPARP, TBXA2R, HS3ST2, NIT1, NME7, TGFB3, SEPHS2, NOTCH1, CCDC71, PLK3, TCF15, GPR137B, FBXO2, CCL3L3, GRK5, DPH2, NT5DC3, TGFBR2, BBC3, SPI1, EPN2, INKA2, SYT12, PFKP, WDR47,
OCEL1, GRINA, TNFRSF13B, DDB2, KATNIP, AHR, ADGRD2, GLRX, NACAD, GNS, CREB3L2, DAG1, TWNK, MNAT1, DYNC2I1, KHDC4, NDRG1, TDRD7, S100A11, PLPPR2, ZFC3H1, PHF1, FABP3, GMPPA, CST4,
TERF2IP, CTSD, AMPD2, NOL3, ABCG2, ZNG1A, EPHX1, XPNPEP2, RRAS, ARAP1, ARL3, RAC2, ROM1, H2AC6, CATSPERH, HOXB3, MARK4, FCHO1, SSBP2, HSF4, ASIC1, IRS1, PTPN1, THSD7A, SPEG,
TNFSF9, HABP4, EBNA1BP2, ADAM10, CCL14, REEP2, RABAC1, ATP1A4, PPP1R16B, HOOK2, IGSF3, SSTR3, LPXN, RAB21, RUVBL1, CYP11B2, HS2ST1, PLCH2, HCFC1R1, PDE6D, SSH3, AMN, KIRREL1, VSX1, IQCC,
TBC1D15, CALU, TMCO1, AARS1

Decreased expression (240):
SLC5A6, TLCD3A, ADI1, CD320, PSMG1, UBE2C, LDHD, PPP2R3C, LSM6, CDK1, CRELD2, ITGAE, SUV39H1, PCCB, STAP2, CCNA2, RFC2, PGM1, ICAM3, KEAP1, TATDN2, CASP7, PLOD3, RPIA, TCERG1,
ATF5, SPAG7, DERA, TCTN1, TMEM109, LOC124907782, WDR7, MELK, FBXO7, MYBL2, NUP85, SACM1L, BDH1, SLC7A5, HMGCS1, CNDP2, PLEKHJ1, AURKB, GLOD4, GTPBP8, PCBD1, POLE, PLK1, ST6GALNAC2, SOAT2,
RCC1L, FOSL1, TRIB3, TOR1A, CCNB2, MCM5, LRRC41, ECH1, PSAT1, PHF2, POLE2, NNT, CDC25A, PROS1, NFKBIA, CASC3, CHEK1, DCTD, USP39, CDK4, ZNF586, POLR1A, DNMT1, DNAJA3, TXNDC9,
GNAS, GALE, ANAPC1, MSRA, CDT1, ANKRD10, FANCG, ATMIN, POLA2, BUB1B, MAP7, BCL7B, GINS2, XRCC3, NCAPH, ALG6, LRIG1, KRCC1, TACC3, FOXM1, CDC20, ITGB5, THOC1, DCK, POLR2I,
C5, LANCL2, GNPDA1, CLUH, TPM1, RPH3AL, CCDC86, SLC35B1, FAIM, BIRC5, MRM3, VRK2, CHAF1B, HJURP, SLC25A13, KIF4A, CDC6, MRPS16, MCM7, ASF1B, UGT2B17, CPNE3, MRPS2, OXA1L, USP1,
PTPN3, OIP5, RBM14-RBM4, PSMB6, NDC80, SPAG4, ATP9B, SLC25A2, NCK2, SCUBE2, SLC2A8, PIP4K2B, MTA1, CBFA2T3, C2CD2, MYO19, CHPT1, KLHL21, FXYD3, TTK, EXOSC8, PSMA3, EIF5, CDCA8, DTL,
DCAF17, TRAF1, ALDH5A1, EGF, ACOD1, HMGA2, MRPL39, NUP62, ACYP2, ZW10, DNAJC11, ARID5B, KIF15, ABL1, SAYSD1, NUP43, HMGN3, ISOC1, PADI2, AEBP1, TERT, SRD5A3, CAPN15, RFC5, LMNB1,
MAP4K4, SMAP1, APOBEC3A_B, EXT1, YKT6, NAP1L4, TTC19, HMGCR, ZBTB24, ZBTB35, VBP1, LYRM1, WDR70, ICE2, ARF5, UBE2G1, IRAK4, DEPDC1, MCM10, KIF14, SREK1, FAHD2A, PTCD3, SERTAD2, CHAF1A,
MED24, LRRC15, AP4M1, KIF18B, RFWD3, MYLK, VCAM1, CCNE1, STX17, RFC3, VRK1, CEP192, MTO1, NUP88, RMI1, NGRN, KRI1, MAEA, SQOR, TMEM97, SMPDL3B, CDK12, CPSF4, TRIP13, IDE,
TDP1, PIGZ, EDDM3B, LIPT1, GEMIN4, CD207, TAX1BP3, FXN, POLK, ENOSF1, URM1, ZNF273, CASD1, BANP, METTL4

Set: CRCGN013_HEPG2_24H:N16
vorinostat 2.67 um perturbation at 24 h in HEPG2 (Carcinogenome)
